# Leflunomide-30 mg/kg in Corn Oil-Rat-Liver-5d

Organism: Rattus norvegicus
Source: Enrichr library DrugMatrix
Set type: genes differentially expressed in rat or human cells and tissues after a compound
Resource: https://ntp.niehs.nih.gov/drugmatrix/

Up-regulated or higher (296):
Abcc2, Abhd14b, Abi1, Abtb2, Acaa1b, Acad8, Acly, Acox2, Acp2, Acsl1, Acsl4, Acss2, Adh1c, Adi1, Auh, Agxt2, Ak3, Alb, Alg2, Amacr, Anapc2, Ankrd46, Apoa1, Apoa2, Arf5,
Atp5mc2, Atp5pb, Atp6v1c1, Banf1, Bcas2, Bckdhb, Bet1, Bkgd, Bri3, Bsg, C13h1orf115, C1qbp, C1s, C4bpa, C4bpb, C9, Ca5a, Cavin3, Ccs, Cd63, Cdo1, Cebpa, Ces1c, Ces1e, Cideb,
Cmpk1, Copb2, Cops9, Copz2, Cox14, Cp, Cpb2, Cpt1a, Creg1, Csad, Cth, Cxxc5, Cyb5a, Cyp1a1, Cyp1a2, Cyp2a2, Cyp2e1, Cyp51, Dcxr, Ddhd1, Ddx6, Decr1, Degs1, Desi2, Dhrs1,
Dmgdh, Uox, Dpys, Dram2, Dynll2, Ebp, Ebpl, Echs1, Emc3, Enpp2, Epcam, Ephx1, Erp29, Esd, Etf1, Fads1, Fads2, Fah, Farsb, Fcf1, Fgb, Fh, Fkbp1a, Fmo5, Ftcd,
G6pd, Galnt5, Gamt, Gbe1, Gc, Gdf11, Gdf15, Gdi2, Gemin6, Ghr, Glod5, Glul, Glyatl2, Grpel1, Gsta2, Gstm1, Gsta3, Gstt1, Gtf2h5, Haao, Hal, Hand1, Hcfc1r1, Herpud1, Hibadh, Higd2a,
Hnrnpk, Hnrnpm, Hoga1, Hpn, Hprt1, Hsd17b2, Iah1, Inhbe, Isoc2b, Itih3, Itih4, Itm2c, Jade1, Jund, Kat2b, Katnbl1, Khk, Klc4, Pnp, Klkb1, Lamp1, Lamtor2, Laptm4b, Lcat, Ldlr,
Lhpp, Lias, Maf1, Manba, Map2k5, Mat1a, Mat2b, Mbd3, Mgat2, Mgat4b, Mgst1, Mpc1, Mrps24, Mrps25, Mrps9, Msmo1, Msrb1, Mtarc1, Mterf4, Naxe, Ndufb11, Nedd8, Nipsnap1, Nipsnap3a, Nlgn2,
Nme2, Nnt, Npc2, Npm1, Nsdhl, Nudt18, Nupr1, Orm1, P4hb, Pabir1, Pacc1, Pacsin3, Park7, Pbld1, Pde2a, Pdia4, Pdk1, Pecr, Pemt, Pfkfb1, Pgam1, Pgrmc1, Pklr, Plau, Plbd1,
Plbd2, Plg, Plgrkt, Pmvk, Pnrc2, Pold4, Polr2c, Polr2i, Pon2, Popdc2, Ppp2r1b, Ppp4r3a, Prdx1, Prg2, Prkaa2, Prkag1, Proc, Psma1, Psma4, Psmd3, Psme1, Ptger3, Ptgr1, Pth2r, Pxmp2,
Pyroxd2, Rbbp7, Rcbtb2, Rdh11, Retsat, RGD1564906, RGD1565157, Rnd2, Rpl18, S100a4, S100a9, S100b, Samm50, Sar1b, Sc5d, Scp2, Sdhb, Selenbp1, Sephs2, Serpind1, Serping1, Sert1, Slc10a1, Slc17a5, Slc25a10,
Slc27a2, Slc2a2, Slc2a5, Slc38a3, Slpi, Smad5, Smco4, Sod1, Stap2, Stard10, Stard7, Stat2, Stbd1, Sub1, Sult1e1, Swi5, Tacr1, Taldo1, Tmbim6, Tmem134, Tmem205, Tmem50a, Tnfaip1, Tor1a, Tprg1l,
Tpsb2, Trap1, Trappc6a, Tspan12, Tst, Tuba1b, Ufsp2, Ugdh, UGT1A6, Ugt2b15, Unc5a, Upb1, Uqcrc2, Use1, Vegfa, Vps29, Vtn, Wbp2, Wdr83os, Xylb

Down-regulated or lower (304):
A2m Aadat Abcb11 Abcc6 Acaa2 Acadm Acads Acadvl Acox1 Acsl3 Acta2 Acy1 Agpat2 Agt Ahcy Akr1d1 Akr7a3 Alad Alcam Aldh3a2 Anapc11 Ang Apcs Apoa5 Apoc1
Apoe Apoo Arhgef19 Asic3 Aspg Tat Atf3 Atp1b1 Atp5f1c Atp5mc1 Atp5mc3 Avpr1a Baat Bmal1 Btf3 Btg2 Bzw1 C17h6orf62-ps1 C18h18orf32 C1qa C1qb C1qc C3 C5l1 Ca3
Canx Cbs Ccl6 Cd14 Cd74 Cdkn1a CES5 Chka Chkb Chmp5 Cib2 Cisd1 Clpx Cltc Cmbl Cmc1 Cox7b Crat Creld2 Crem Crot Crym Ctsl Cul3 Cxcl1
Cxcl12 Cycs Cyp17a1 Cyp2c11 Cyp2c22 Cyp2c6 Cyp3a18 Cyp3a23-3a1 Cyp4f6 Dapk1 Dexi Dgat2 Diaph1 Dio1 Dlc1 Dpp4 Dpyd Ece1 Echdc2 Eci3 Eef1b2 Ehhadh Eif2s1 Eif2s2 Eif5
Emc2 Enpp3 Entpd4 Ephx2 Etfb Ethe1 Fabp1 Fabp7 Fahd2a Fam120a Fbp1 Fbxw5 Fcna Fetub Fmo1 Furin G0s2 G3bp2 G6pc1 Gars1 Gck Gckr Gclc Gjb1 Gk
Gnmt Gsr Hadh Hadhb Hao2 Helz2 Hhex Hmga2 Hp Hrg Hsd17b10 HSD3B Hspa5 Hspa8 Hspe1 Ibsp Id2 Ier2 Igfbp2 Il1rap Insig2 Irak1 Kcna2 Kctd6 Kdelr1
Kdelr2 Kynu Ldha Ldhal1 Litaf LOC100125365 LOC120101643 LOC302085 Lrp1 Ltap1 Lypla1 Mag Mal2 Maob Med20 Mfsd2a Mgmt Mif Minpp1 Mogs Mrpl28 Myh9 Ndufa3 Ndufb7 Ndufb8
Ndufs7 Nfe2l2 Nomo1 Notch2 Nr1h3 Nr1h4 Nrep Nt5e Nubp1 Nudt4 Oas1k Osgin1 Pah Pccb Pck1 Pdia3 Pgap6 Pgk1 Phlda3 Pigr Pitpnb Plekhb1 Plk2 Pmpca Pnrc1
Pon1 Ppa1 Ppp1r3c Prdx4 Prelid1 Prodh2 Prph Psma5 Psma6 Psmb4 Psmc2 Pts Pttg1ip Pxmp4 Qprt Rab11a Rack1 Ran Rarres2 Rbis Rbm8a Rcl1 Rdh16 Rdh7 Reep6
RGD1309362 RGD1561181 RGD1565889 Rida Rnase4 Rpl10a Rpl12 Rpl23 Rpl32 Rpl35a Rpl39 Rps10 Rps11 Rps15 Rps17 Rps19 Rps20 Rps3a Rps5 Rps6 Rps8 Rpsa Rtcb Scarb1 Sdcbp
Sec63 Selenof Selenop Selenow Serf2 Serp1 Serpina3c Serpina7 Shmt2 Slc16a1 Slc22a18 Slc22a7 Slc25a25 Slc38a2 Slc6a13 Slc7a9 Slco2b1 Sparc Sptbn1 Srd5a1 St3gal6 Stac3 Stt3b Sult1a1 Sumo3
Tars1 Tbca Tcp1 Tfrc Tgm2 Timm10 Timm13 Tmed2 Tmed7 Tmed9 Tmem150a Tmem176a Tmem256 Tmem97 Tram1 Tsc22d1 Tsku Tubb4b Ubqln1 Uqcc2 Uqcrh Urah Uso1 Vdac2 Vkorc1
Yipf1 Zfp36 Zfp36l1 Znrf1
